Set: Prestwick-559-2877
Species: Homo sapiens
Database: Harmonizome dataset CMAP Signatures of Differentially Expressed Genes for Small Molecules
Set type: small molecule perturbation
Association: gene-small molecule associations by differential expression of gene following small molecule perturbation
Measurement: gene expression by microarray

Increased expression (99):
- EFEMP2 (EGF-like fibulin extracellular matrix protein 2)
- MEAK7 (MTOR associated protein MEAK7)
- LPIN1 (lipin 1)
- TCP10L (t-complex 10 like)
- SLCO4C1 (solute carrier organic anion transporter family member 4C1)
- ALK (ALK receptor tyrosine kinase)
- RGS14 (regulator of G protein signaling 14)
- COL19A1 (collagen type XIX alpha 1 chain)
- CCN4 (cellular communication network factor 4)
- CEP41 (centrosomal protein 41)
- SSTR5 (somatostatin receptor 5)
- ETV4 (ETS variant transcription factor 4)
- POU4F1 (POU class 4 homeobox 1)
- ZNF493 (zinc finger protein 493)
- CDK5R2 (cyclin dependent kinase 5 regulatory subunit 2)
- TSHB (thyroid stimulating hormone subunit beta)
- HERC5 (HECT and RLD domain containing E3 ubiquitin protein ligase 5)
- SPRY1 (sprouty RTK signaling antagonist 1)
- HLA-DMB (major histocompatibility complex, class II, DM beta)
- DNAJC4 (DnaJ heat shock protein family (Hsp40) member C4)
- ELAC2 (elaC ribonuclease Z 2)
- HLCS (holocarboxylase synthetase)
- GADD45GIP1 (GADD45G interacting protein 1)
- KIR2DS4 (killer cell immunoglobulin like receptor, two Ig domains and short cytoplasmic tail 4 (gene/pseudogene))
- PAMR1 (peptidase domain containing associated with muscle regeneration 1)
- PLLP (plasmolipin)
- OAS2 (2'-5'-oligoadenylate synthetase 2)
- INSIG1 (insulin induced gene 1)
- BAZ2A (bromodomain adjacent to zinc finger domain 2A)
- FZR1 (fizzy and cell division cycle 20 related 1)
- SLC12A3 (solute carrier family 12 member 3)
- ZNF423 (zinc finger protein 423)
- PML (PML nuclear body scaffold)
- R3HDM1 (R3H domain containing 1)
- HTR4 (5-hydroxytryptamine receptor 4)
- FUT6 (fucosyltransferase 6)
- HSPB3 (heat shock protein family B (small) member 3)
- CAV2 (caveolin 2)
- NFKB2 (nuclear factor kappa B subunit 2)
- PLA2G4C (phospholipase A2 group IVC)
- F5 (coagulation factor V)
- PFKFB2 (6-phosphofructo-2-kinase/fructose-2,6-biphosphatase 2)
- ELP6 (elongator acetyltransferase complex subunit 6)
- PLCH2 (phospholipase C eta 2)
- MINAR1 (membrane integral NOTCH2 associated receptor 1)
- CEACAM5 (CEA cell adhesion molecule 5)
- REST (RE1 silencing transcription factor)
- STIM1 (stromal interaction molecule 1)
- LRRC37A3 (leucine rich repeat containing 37 member A3)
- MAPRE3 (microtubule associated protein RP/EB family member 3)
- HEMK1 (HemK methyltransferase 1, mitochondrial release factors N(5)-glutamine)
- RALGPS2 (Ral GEF with PH domain and SH3 binding motif 2)
- CYP4A22 (cytochrome P450 family 4 subfamily A member 22)
- PSG6 (pregnancy specific beta-1-glycoprotein 6)
- HFE (homeostatic iron regulator)
- NNAT (neuronatin)
- ERP44 (endoplasmic reticulum protein 44)
- ESR2 (estrogen receptor 2)
- PDIA2 (protein disulfide isomerase family A member 2)
- RGS20 (regulator of G protein signaling 20)
- RARRES2 (retinoic acid receptor responder 2)
- SHFL (shiftless antiviral inhibitor of ribosomal frameshifting)
- BCL2A1 (BCL2 related protein A1)
- NR3C2 (nuclear receptor subfamily 3 group C member 2)
- PLD2 (phospholipase D2)
- KLHL24 (kelch like family member 24)
- CFHR2 (complement factor H related 2)
- HAB1
- DNAH17 (dynein axonemal heavy chain 17)
- CRISP2 (cysteine rich secretory protein 2)
- SSX1 (SSX family member 1)
- PPFIBP2 (PPFIB scaffold protein 2)
- OSBPL10 (oxysterol binding protein like 10)
- BAIAP3 (BAI1 associated protein 3)
- IL20RA (interleukin 20 receptor subunit alpha)
- OLAH (oleoyl-ACP hydrolase)
- PAPPA2 (pappalysin 2)
- TGFB2 (transforming growth factor beta 2)
- GRIP2 (glutamate receptor interacting protein 2)
- REM1 (RRAD and GEM like GTPase 1)
- TRIM10 (tripartite motif containing 10)
- VPS13C (vacuolar protein sorting 13 homolog C)
- RPS6KA6 (ribosomal protein S6 kinase A6)
- ASAP3 (ArfGAP with SH3 domain, ankyrin repeat and PH domain 3)
- LINC00312 (long independently transcribed non-coding RNA 312)
- CHRNE (cholinergic receptor nicotinic epsilon subunit)
- HMGCS1 (3-hydroxy-3-methylglutaryl-CoA synthase 1)
- ONECUT2 (one cut homeobox 2)
- APOM (apolipoprotein M)
- TSC22D2 (TSC22 domain family member 2)
- SLC22A14 (solute carrier family 22 member 14)
- ZNF286A (zinc finger protein 286A)
- HIVEP3 (HIVEP zinc finger 3)
- LHX1 (LIM homeobox 1)
- HSD17B14 (hydroxysteroid 17-beta dehydrogenase 14)
- MYF5 (myogenic factor 5)
- FAM131A (family with sequence similarity 131 member A)
- RREB1 (ras responsive element binding protein 1)
- C1orf105 (chromosome 1 open reading frame 105)

Decreased expression (98):
ABLIM3, ACAD10, ACADS, ACTG2, ADAM15, AFAP1, AGBL5, AGPAT3, ALKBH4, ANKRD40, APBB3, ARHGAP11A, ATG4A, B4GALNT1, B4GALT2, BFSP1, BTBD2, BTF3P12, C1orf159, C1QTNF3, CAPN5, CEP170B, CHPF, CORO1A, CRELD1,
CUZD1, DDIT3, DGKE, DNAJA4, DVL1, ENTPD5, EPB41L5, ETAA1, FBXL2, FBXL6, FLCN, FOSL1, GTF3C5, IFNAR1, IFT81, IGFBP6, KBTBD11, KCNMB3, KLF2, KREMEN2, KRI1, LRP3, METTL16, MICAL3, MSL1,
MUL1, MYO1E, NECTIN3, NKRF, NLRX1, PLEKHO2, POLE, PRICKLE3, PRKRIP1, PRR4, PTDSS2, RAB11FIP5, RHPN1-AS1, RPL10L, RPP25, SERPINA5, SETD3, SHPK, SLC12A5, SLC25A21, SLC38A12, SLC46A3, SLC9A1, SMPD2, SORL1,
SPINK4, STRN4, TFF2, TH, TNS2, TPCN1, TRAF2, TROAP, USP36, VGF, WRAP73, XKR8, XRCC1, ZBTB48, ZC3H3, ZDHHC18, ZMAT5, ZMYM1, ZNF205, ZNF532, ZNF639, ZNF669, ZSCAN2
